Organism: Homo sapiens
Source: Enrichr library Proteomics Drug Atlas 2023
Set type: proteins whose abundance changes after treatment with a compound
Resource: https://www.nature.com/articles/s41587-022-01539-0

Up-regulated or higher (146):
ABCA3, ABCA7, ACSM3, ADCK1, ADGRV1, AFG1L, AGAP2, AKR1C3, ALAD, ALDH1A1, ALG3, APOBEC3G, APOL2, ARL6IP6, B4GALT5, BBS1, BEND7, CARD8, CBLB, CCDC91, CELF1, CFD, CST6, CTSV, DEGS1,
DGAT1, DMGDH, DNAJC22, DOLK, DTNBP1, ENC1, ENO1, EPHA1, F13A1, FABP6, FAM133A, FAM161A, FASTK, FBXO42, FKBP7, FN1, FTL, FZD1, GPRC5B, GXYLT1, HAL, HIKESHI, IGFN1, ING4, ITFG2,
KDELR1, KPTN, LANCL3, LCP1, LMF2, LMOD1, LMTK2, LRRC46, LRRC8B, LSM10, LSM3, LTBP1, LYSMD1, MAFK, MAPKBP1, MBOAT2, MBTD1, MED12L, MEGF6, MEST, MT1F, MYADM, MYH13, MYH3, MYO18B,
NAA80, NFE2L3, NKD2, NRP1, NUDCD2, NUDT18, ODF2L, OSBPL7, OSTF1, OVCA2, PBX3, PCNX1, PET117, PFN2, PHLDB3, PIK3C2B, PIP, PITX1, PLCL2, PLEKHA8, PLEKHH3, PLPP6, PRKD3, PRUNE2, RAB26,
RAPGEF1, RBM48, RBMS1, RCAN1, RFNG, RHOQ, RNPEPL1, RPGR, RTN2, RUSC2, SCARA3, SELENOT, SERF2, SHROOM1, SLC2A3, SLC38A12, SLC39A11, SLC71A2, SNTB1, SOCS2, SRF, SYNE1, TAGLN, TCIRG1, TEN1,
TFAP2A, TFR2, TLR3, TMEM102, TNFAIP1, TNNC2, TOR1AIP2, TPGS2, TRAF4, TROAP, TSPAN3, TSPAN4, TSPAN9, YBX3, ZDHHC12, ZHX3, ZIC2, ZNF511, ZNF746, ZNF787, ZNRF2

Down-regulated or lower (144):
ABCD4, ABHD15, ADGRF1, ADIRF, AOC1, AP1S2, ARG2, ARL6IP4, ATE1, ATXN1L, B2M, CAPZB, CCDC57, CD81, CDX2, CKM, CMC4, COA4, COX20, CRTC3, CYP27B1, DBI, DCAF4, DDIT4, DNASE1L1,
DPYSL2, DUSP6, E2F8, EIF5A2, EPB41L1, EPB41L5, ERH, EVA1C, FAM110A, FAM133B, FBLIM1, FGD1, FKBP1A, FLNA, FRY, GALNT14, GNAI2, GPATCH3, GPATCH4, GSKIP, HEMK1, HEXIM1, HLA-E, HNRNPA2B1, HNRNPK,
HOXB4, IFT70A, IMMP2L, INPP4B, ITGB2, JMJD4, JPT1, KHK, LAMP2, LEPROTL1, LRFN3, MAGEE1, MCFD2, MED19, MED8, MEX3A, MIB2, MOCS1, MSX1, MTPN, MYCBP, NAA38, NKAPD1, NOTCH3, NUCB2,
NUDT14, OASL, PAIP2, PDZD11, PEA15, PEX19, PFAS, PLAUR, PLEC, PLEKHH2, PMF1, PPCDC, PPT2, PRKAA2, PSMC1, PTPRD, RASGRP2, RBPJL, RIBC2, RPL26, RPL35A, RPLP2, RPS10, SDHAF4, SEMA4D,
SEMA4F, SEMA6B, SEPTIN4, SET, SF3B5, SLC10A4, SLC16A3, SMC1B, SOCS7, SPCS1, SPPL2B, SSNA1, SYNE4, TACSTD2, TBC1D12, TBC1D22B, TBP, TCOF1, TECR, TESC, TIMM8A, TLE1, TMEM14C, TMEM175, TMEM184C,
TMEM192, TNFRSF10D, TNNI3, TOMM5, TRIM23, TTLL4, UBE2E2, VAMP4, VMA12, VPS37B, WDR25, WHR1, XTBD1, ZFHX4, ZFP1, ZNF175, ZNF226, ZNF276, ZNF675

Gene list: Olodaterol
